Organism: Homo sapiens
Source: Enrichr library LINCS L1000 CRISPR KO Consensus Sigs
Set type: genes differentially expressed after knockdown, knockout, mutation or overexpression of the named gene
Resource: https://maayanlab.cloud/sigcom-lincs/#/Download

Up-regulated or higher (244):
AAGAB, ACAP1, ACAT2, ACP5, ADA2, ADORA2B, AGA, AGPAT1, AHSP, AIF1, ALDH1A2, ALOX5, ALOX5AP, ANO10, APOBEC3G, ARG1, ARHGAP15, ARL4A, ARMCX1, ASS1, ATRAID, BCHE, BNIP3L, BPHL, BPI,
BTN3A1, C1R, CAMP, CASP1, CASP10, CCDC47, CCL20, CCNB1IP1, CD300A, CD38, CD3D, CD52, CD69, CDC42, CDC42EP3, CDCP1, CDK8, CEACAM8, CFB, CHI3L1, CHMP3, CHP1, CKAP4, CKB, CLCA1,
CLGN, CLIC5, CNN3, COCH, COL6A2, COL9A2, COXFA4, CPB1, CTBS, CTSD, CTSG, CTSS, CXCL1, CXCL11, CXCL13, CXCL3, CYBB, CYP4F3, DACH1, DCT, DEFA4, DEFA5, DEFA6, DMBT1, DNAJC12,
DNASE1L3, DNMT3A, DPEP1, EIF1AY, ENC1, ENO2, ENPP4, EPHA4, EPHB2, EPX, EVI2A, FABP1, FABP7, FAM171A1, FAR2, FN1, FRZB, FYB1, GALNT1, GEM, GLIPR1, GLOD4, GNAS, GPA33, GPN1,
GPNMB, GPRC5A, GSTO1, GUCY1A1, HBD, HDAC9, HGSNAT, HIRA, HLA-DQA1, HMGN4, HSD17B12, HTRA1, ICAM2, IFI44, IFI6, IFIT5, IFITM1, IL13RA2, INAVA, IPO13, ITGA4, ITGA8, JAG1, JCHAIN, KDM5D,
KLK3, KLRB1, LCN2, LPAR6, LRIF1, LSM2, LSP1, LST1, LTF, LYRM4, MAN1C1, MCUR1, MKKS, MMP1, MMP7, MMP8, MRPS10, MS4A3, MSLN, MSMO1, MUC2, MYB, MZB1, NELL2, NMU,
OLFM4, OSTM1, PAK1, PARM1, PCSK1, PDZK1IP1, PENK, PHYH, PKIG, PLA2G2A, PLAAT4, PLAT, PLBD1, PLK2, PLN, POLR1D, PPP2R3C, PPP3CB, PRKACB, PRKCA, PRKCB, PRUNE2, PSMB9, PSTPIP2, PTK2B,
PTP4A1, PTPN22, PTPRO, PTX3, QPCT, RAD23B, RARRES1, RBP1, REG1A, REG1B, RNASE3, RNASE6, RNF144A, RNF167, RNF43, RNF5, RPS4Y1, RUBCNL, S100A12, S100A8, S100A9, SATB2, SCG5, SCN3A, SCNN1A,
SELPLG, SEMA4C, SH3BGRL, SHB, SMAD1, SMAD7, SMG7, SMIM7, SMURF2, SMYD3, SORT1, SPINK2, SRGN, SSX2IP, SV2A, TCEAL1, TENT5C, TFPI2, TGM2, TMEM106B, TMEM14B, TMEM158, TNFAIP8, TNFRSF17, TNFSF10,
TPSAB1, TPSB2, TRAF5, TRAPPC3, TRIB2, TRMT2B, TSNAX, TSPAN7, TXNDC9, TYRP1, VCAM1, VEGFA, VWA5A, WT1, ZC3H12A, ZDHHC4, ZDHHC6, ZFP36L2, ZNF274

Down-regulated or lower (246):
ACAA1 ACADVL ACKR3 ACSL1 ADAM28 ADAMTS5 ADIPOQ ADM AKR1C1 AKR1C2 ALDH18A1 ALDH1A1 ALDOA AMDHD2 ANO1 ANXA5 APOLD1 ARHGEF10 ASAP1 ASPH ASPN ATP6V1A AZGP1 BATF BCAR3
BICC1 CADM1 CALCA CASK CASP7 CBX1 CBX6 CCL19 CCN1 CCN2 CCR7 CD164 CD36 CDH5 CDK2 CFD CGA CLTB CLU COL15A1 COL16A1 COL5A1 COL5A2 COLEC12 CTBP2
CTIF DDX21 DHRS2 DKK1 DMD DOCK9 DSG3 DSP DTX4 DYNC1H1 EBI3 ECH1 EFEMP1 EGLN3 EGR1 EMC2 EMP1 ETNPPL ETS2 FABP4 FADS3 FBN1 FBXL12 FGFR1 FLNB
FMO2 GAB2 GAS1 GATA4 GLA GLT8D2 GOLGA8A GPC3 GPI GRAMD1B GRB14 GSTA1 GSTM3 HBP1 HDAC1 HEY1 HMGCS2 HMGN3 HOOK2 HOXB6 HOXC6 HSPA4L HSPB8 IFRD2 IGF2BP3
IGSF3 IL17RB IL1R2 INHBB JAG2 JAK1 KCNJ15 KLF6 KRT23 KRT7 L1CAM LAMA2 LAMA4 LAMP5 LASP1 LEP LPL LUC7L3 MAGEA1 MAGEA12 MAGEA3 MATN2 MCF2L MDFIC MECOM
MFAP5 MGLL MSANTD2 MTA1 MTCL1 MTUS1 MXD4 MYBPC1 MYO6 MYOF NDRG1 NFKBIA NLGN4X NOLC1 NQO1 OLFM1 OLFML2B OXTR PAF1 PALMD PAM PAX5 PBX3 PCOLCE PDCD4
PDGFD PDGFRL PDK4 PDZK1 PEG10 PERP PFKFB3 PFKL PILRB PIP PIR PLIN1 PLOD2 PLS3 PLXNA1 PLXNB2 PNN POR PPARG PPL PSCA PTCH1 PTGER3 PTK2 PTPRM
PTPRN2 PURA RAB11FIP1 RAB9A RALB RASIP1 RASSF2 RBM5 REEP1 RET RGCC RGS5 RPL10 RUNX1 RUVBL1 S100A10 SASH1 SCAF11 SCGB2A2 SDC2 SEC14L1 SEC61A1 SERPINB4 SFRP1 SFRP4
SGCE SGK1 SH3BP4 SLAMF1 SLC1A3 SLC39A6 SLC43A3 SLC7A11 SNX11 SPAG7 SPRR2B SPRR3 SRPX SRSF1 STK10 SYNGR3 TAF1D TBC1D8 TCF4 TENM3 TF TFDP1 TFF1 TFF2 TFF3
THBS4 TIMM22 TM9SF3 TMEM204 TMPRSS3 TNNC1 TNS3 TOB1 TP53BP2 TPBG TRPS1 TTC39A TUBB4B TUFM TWIST1 UBR5 USP7 VTN VWF WNT5A WWC3

Gene set: ZNF668
